Organism: Homo sapiens
Source: Enrichr library RNAseq Automatic GEO Signatures Human
Set type: genes differentially expressed between conditions of a GEO RNA-seq study

Up-regulated or higher (250):
AC013444.1, ACSL1, ADAR, ADORA2A, APOBEC3A, APOBEC3G, APOL1, APOL2, APOL6, ARHGAP31, ARL8B, ATF3, B4GALT5, BATF, BATF2, BCL3, BTG1, BTG2, BTG3, C17orf58, C1QTNF1, CAMSAP2, CASP5, CASP7, CCL15,
CCL2, CCL3, CCL3L3, CCL4, CCL4L2, CCL5, CD58, CD83, CDC42EP3, CDK17, CEP170, CFAP46, CFLAR, CHST7, CLCF1, CLIC4, CMPK2, COXFA4L3, CSF3, CSRNP1, CUL1, CXCL1, CXCL10, CXCL2, CXCL3,
CYBB, CYP21A2, DDX60, DDX60L, DHX58, DNAAF1, DOT1L, DRAM1, DTX3L, DUSP2, DUSP5, EHD1, EIF2AK2, ELL2, ELOVL3, ELOVL7, EPOP, EPSTI1, ETV3L, F3, FFAR2, FGR, FNDC3B, FSCN1, FSD1L,
FUT4, G0S2, GBP1, GBP5, GCH1, GCNT4, GP1BA, GPD2, GTPBP1, GTPBP2, HELZ2, HERC5, HERC6, HESX1, HIRA, ICAM1, IFI35, IFI44, IFI6, IFIH1, IFIT1, IFIT2, IFIT3, IFIT5, IL1A,
IL1B, IL36G, IL36RN, IL4I1, IL6, IL6R, IL7R, INHBA, IRAK2, IRF1, IRF7, IRF8, IRF9, ISG15, KMO, KYNU, LAMB3, LRCH1, LRRC32, LYN, MAMLD1, MAP3K8, MASTL, MCTP1, MREG,
MSANTD3, MSC, MX1, MX2, MYD88, NAMPT, NAPA, NBN, NCK2, NECTIN2, NEXN, NFKB1, NFKB2, NFKBIA, NFKBID, NFKBIZ, NINJ1, NMI, NT5C3A, NUP58, OAS1, OAS2, OAS3, OASL, ORAI1,
OTUD4, P2RX7, PARP14, PARP9, PATL1, PELI1, PIK3R5, PIM3, PLAUR, PLEK, PLSCR1, PMAIP1, PML, PNPT1, PSMA6, PTGER4, PTGS2, PTP4A3, RASGEF1B, RASGRP1, REL, RELB, RFTN1, RGL1, RHBDF2,
RHOF, RIGI, RIPK2, RSAD2, RTP4, SAMD9, SAV1, SCARF1, SDC4, SELENOI, SGPP2, SHFL, SLAMF7, SLC1A3, SLC2A6, SLC39A8, SLC43A3, SLC7A11, SLFN5, SMAD3, SNN, SOCS3, SOD2, SP100, SP110,
SP140, SQOR, SRC, SRGAP2B, SRGAP2C, ST3GAL2, STARD8, STAT1, STIMATE, STK26, STX11, TAP1, TDRD7, TICAM1, TLR2, TMEM140, TNF, TNFAIP2, TNFAIP3, TNFAIP6, TNFAIP8, TNFRSF4, TNFSF10, TNFSF8, TNFSF9,
TNIP1, TNIP2, TNS3, TOMM20P2, TOR1B, TRAF1, TRAF2, TRIM21, TRIM25, TRIM31, TRIM34, TRIM5, TRIM56, UBE2L6, UPB1, USP12, USP18, WTAP, XAF1, ZBTB43, ZC3H12A, ZC3H12C, ZC3HAV1, ZNFX1, ZSWIM4

Down-regulated or lower (250):
USP20 ZNF287 NMNAT3 FRAT1 TMEM236 DCTPP1 POLQ RCAN3 NCKAP5L DGKZ CCDC106 CD33 ADORA3 PXMP4 SPINT1 SCAP SNX30 FBXO32 MARVELD1 SSH3 SPHK2 KBTBD11 ATG4C NOA1 ADAMTS5
ATG9A BORCS6 PPP2R5D VSIR GPD1L PDK4 CHST14 WDR6 SMC2 TPRN ZBTB12 OSGEPL1 IRS2 YPEL2 MTAP AURKA C10orf105 SLC25A38 TMEM86A WDR81 MTMR10 SPOUT1 HIRIP3 SPAST VCL
IRAG2 RASSF7 PARP1 PIK3IP1 KLHDC3 LRFN4 GIGYF1 TSHZ1 INCENP MYCL MOSPD1 ZBED3 PPAT NCAPD3 SH3BP4 TBC1D14 PDXP HSPBAP1 HSF2 ARHGEF18 LRRC45 CNOT8 FAM53B GDE1 POLR3B
KIF22 KCTD7 MCM4 HPF1 ATOSA TFAP4 SNX18 RBL1 KATNB1 IDH1 MXD4 MSH2 TMEM42 DBP SERPINF2 CPPED1 ZNF641 SMARCA2 OSBPL11 FZD2 PRR12 RGS14 CHEK2 ZBTB14 NATD1
OSBPL7 MAP3K3 FRAT2 PSIP1 UAP1L1 ZBTB48 TAF6L LIN7A NR2F6 ABHD15 ZNF652 CKAP2 PAQR4 TOX THAP11 ATAD2 GDF9 KLHL24 RSAD1 EHMT2 PRKACB BRD3 PAQR7 PAGR1 CAMK2G
WNT5B AC074141.1 ATG2A RPP25L ZFTRAF1 NHEJ1 ULK1 ENKD1 H2AX PTGR3 TK2 RIMBP3C MIDEAS CNNM3 PHETA1 MCM6 GLT8D1 OGFOD2 MIEF2 ZNF589 ABHD10 FES PCMTD2 ZNF768 CCDC112
TMT1A MAF ZFP14 NUDT6 RETREG2 SLBP TMEM129 IMP3 RMND5A MARCHF8 MARF1 IL16 CHAD SAC3D1 RACGAP1 CEP250 SLC46A2 BCKDHA GLCE ORAI3 FBXL20 INPP4A CDCA7L KLHL21 ZMYM3
CASP2 KCTD12 ARL11 COG8 RNF125 ING4 PEAK3 KLC4 RAB3D PTPN18 APPL2 GFRA2 SLC27A1 FAM78A MTFMT UBTF MIS18BP1 ARV1 PDLIM2 B4GAT1 FAM50B RAB42 SLC39A10 TIPE2 TACC3
CPOX DSC2 CD200R1 REEP4 MRPL34 LINGO3 XYLT2 BRD8 HLTF TTC7A NCAPH CTDSPL HMGB2 ZNF362 TPRG1L ZFYVE19 FLI1 JADE1 SLC46A1 MRTFB RPP25 RETREG3 TTC8 CTB-50L17.10 LRRC25
ASB13 ZYG11B COQ8A MBNL2 MCM3 DAAM1 FAM217B LANCL1 PEX5 C21orf58 THYN1 TLR6 SIRT3 RNF44 C2orf81 APBB1IP ECHDC1 SLC24A4 TYSND1 KLHDC8B CREB3L4 KIF20B ZFP64 PLAU COMMD8

Set: Dcs Hmgn1 N1 R848 GSE121607 2
Study: GSE121607
